Gene set: Gallic acid (hydrate)_A498
Species: Homo sapiens
Database: Harmonizome dataset Tahoe Therapeutics Tahoe 100M Perturbation Atlas
Description: Gallic acid (hydrate) perturbation in A498 cell line (Tahoe Therapeutics)
Set type: drug perturbation
Association: gene-drug perturbation associations by differential expression of gene following drug perturbation
Measurement: gene expression by RNA-seq

Increased expression (100):
- ASPH (aspartate beta-hydroxylase)
- HSPA5 (heat shock protein family A (Hsp70) member 5)
- EXT1 (exostosin glycosyltransferase 1)
- RPL23 (ribosomal protein L23)
- TXNRD1 (thioredoxin reductase 1)
- PLOD2 (procollagen-lysine,2-oxoglutarate 5-dioxygenase 2)
- FTL (ferritin light chain)
- HNRNPA2B1 (heterogeneous nuclear ribonucleoprotein A2/B1)
- VCL (vinculin)
- TMSB10 (thymosin beta 10)
- TFPI (tissue factor pathway inhibitor)
- MYH9 (myosin heavy chain 9)
- HSP90AB1 (heat shock protein 90 alpha family class B member 1)
- TPT1 (tumor protein, translationally-controlled 1)
- NPM1 (nucleophosmin 1)
- CANX (calnexin)
- CXCL8 (C-X-C motif chemokine ligand 8)
- STAT1 (signal transducer and activator of transcription 1)
- SMAD3 (SMAD family member 3)
- AHNAK (AHNAK nucleoprotein)
- GLIS3 (GLIS family zinc finger 3)
- YWHAZ (tyrosine 3-monooxygenase/tryptophan 5-monooxygenase activation protein zeta)
- RPL26 (ribosomal protein L26)
- KYNU (kynureninase)
- CALM2 (calmodulin 2)
- VPS13B (vacuolar protein sorting 13 homolog B)
- RPL12 (ribosomal protein L12)
- IMMP2L (inner mitochondrial membrane peptidase subunit 2)
- RPS8 (ribosomal protein S8)
- ARL6IP1 (ARL6 interacting reticulophagy regulator 1)
- HSP90B1 (heat shock protein 90 beta family member 1)
- HSP90AA1 (heat shock protein 90 alpha family class A member 1)
- FNDC3B (fibronectin type III domain containing 3B)
- PTMA (prothymosin alpha)
- RPL34 (ribosomal protein L34)
- RPLP2 (ribosomal protein lateral stalk subunit P2)
- APOL1 (apolipoprotein L1)
- SLC7A11 (solute carrier family 7 member 11)
- DCBLD2 (discoidin, CUB and LCCL domain containing 2)
- RPS24 (ribosomal protein S24)
- RAD21 (RAD21 cohesin complex component)
- RPS4X (ribosomal protein S4 X-linked)
- GAPDH (glyceraldehyde-3-phosphate dehydrogenase)
- PDE4D (phosphodiesterase 4D)
- PDIA4 (protein disulfide isomerase family A member 4)
- DOCK5 (dedicator of cytokinesis 5)
- NAMPT (nicotinamide phosphoribosyltransferase)
- NAV2 (neuron navigator 2)
- TKT (transketolase)
- PDLIM5 (PDZ and LIM domain 5)
- PBX1 (PBX homeobox 1)
- SPTBN1 (spectrin beta, non-erythrocytic 1)
- GPC6 (glypican 6)
- ALCAM (activated leukocyte cell adhesion molecule)
- EHBP1 (EH domain binding protein 1)
- ANXA2 (annexin A2)
- RPLP1 (ribosomal protein lateral stalk subunit P1)
- AKR1B1 (aldo-keto reductase family 1 member B)
- MT2A (metallothionein 2A)
- LOXL2 (lysyl oxidase like 2)
- RPL19 (ribosomal protein L19)
- RPL7 (ribosomal protein L7)
- PRKDC (protein kinase, DNA-activated, catalytic subunit)
- RPS27A (ribosomal protein S27a)
- RPS19 (ribosomal protein S19)
- ANLN (anillin, actin binding protein)
- EFNA5 (ephrin A5)
- JAK1 (Janus kinase 1)
- SLC4A4 (solute carrier family 4 member 4)
- RRBP1 (ribosome binding protein 1)
- ZSWIM6 (zinc finger SWIM-type containing 6)
- ATP1B1 (ATPase Na+/K+ transporting subunit beta 1)
- PARP14 (poly(ADP-ribose) polymerase family member 14)
- HMGB2 (high mobility group box 2)
- NFE2L2 (NFE2 like bZIP transcription factor 2)
- MYOF (myoferlin)
- INTS6 (integrator complex subunit 6)
- UMAD1 (UBAP1-MVB12-associated (UMA) domain containing 1)
- SMYD3 (SET and MYND domain containing 3)
- HDAC9 (histone deacetylase 9)
- MYO1E (myosin IE)
- SLC35F3 (solute carrier family 35 member F3)
- RPLP0 (ribosomal protein lateral stalk subunit P0)
- ERRFI1 (ERBB receptor feedback inhibitor 1)
- RPS12 (ribosomal protein S12)
- SPIDR (scaffold protein involved in DNA repair)
- APP (amyloid beta precursor protein)
- NIPBL (NIPBL cohesin loading factor)
- OSMR (oncostatin M receptor)
- MTAP (methylthioadenosine phosphorylase)
- TOP2A (DNA topoisomerase II alpha)
- YWHAE (tyrosine 3-monooxygenase/tryptophan 5-monooxygenase activation protein epsilon)
- CKAP5 (cytoskeleton associated protein 5)
- EXOC4 (exocyst complex component 4)
- CRIM1 (cysteine rich transmembrane BMP regulator 1)
- NRIP1 (nuclear receptor interacting protein 1)
- CAVIN1 (caveolae associated protein 1)
- DDX5 (DEAD-box helicase 5)
- MKI67 (marker of proliferation Ki-67)
- STK17A (serine/threonine kinase 17a)

Decreased expression (100):
IGFBP3 SPARC NDRG1 P4HB SERPINE1 UBA6 ZFP36L1 RTN4 TIMP2 PABPC1 PTBP3 RALA UGCG ATP13A3 KMT2E MYADM FTH1 POTEF NHERF1 CADM1 ICAM1 ACBD3 CYB5R3 CTSD ABCA1
NOP58 TPM1 SPAG9 RICTOR FMNL2 CSF1 VEGFA PALS2 RAB7A HMGCS1 PFN1 PDE8A ADAM9 ANPEP POLR2A RND3 LGALS3BP BAZ2A ADM EPS8 ZEB2 LAMA5 MSN ADGRG1 CREB3L2
PRRC2C ITGA3 TMEM165 RB1CC1 MTDH RNASE1 COPA MRPS6 ZC3HAV1 PHLDA1 WAC CCNL1 PML DYRK1A PPIG PSME4 FNBP4 DENND2B HSPG2 GGNBP2 TBC1D23 NAP1L4 KIRREL1 PCBP2 ZCCHC7
NFKBIZ FAM13A TNS1 WDFY1 WDR43 LENG8 PKM USP3 AKT3 TFG ANKRD33B KCMF1 GRB10 TAPBP RBM39 NCOR2 TPM4 IARS1 AGRN HMGA1 QKI BRD4 IBTK KCTD3 PLIN2
